Organism: Homo sapiens
Source: Harmonizome dataset LINCS L1000 CMAP CRISPR Knockout Consensus Signatures
Set type: gene perturbation
Association: gene-gene associations by differential expression of gene A following perturbation of gene B
Measurement: gene expression by L1000 assay

Increased expression (250):
PCNA, TXNDC9, MNAT1, KRT7, LTF, CYP4B1, LYZ, PDGFC, MPO, MS4A3, PCLAF, LSM5, SCGB1A1, ELANE, SMYD2, TMEM14B, S100A8, NUSAP1, TPD52L1, DACH1, EMX2, S100A9, ALCAM, SLC24A3, ACAA1,
APMAP, CPA3, SNRPG, LBH, FLRT3, CEP15, TOB1, PFDN4, KRT19, AKR1C3, CHI3L1, NDNF, EPHA4, SLC39A8, CST7, MSMB, CKS2, CSRP3, CENPU, PENK, DYRK3, ORC4, NTS, SRGN, BTF3P11,
PIP, IFT25, PKP4, SOX9, H2BC5, TYMS, CRYM, CYP1B1, MLF1, CEMIP, DDRGK1, ITGA4, UPK1B, TIMM8B, DEFA4, SFTPD, FEZ1, STEAP1, CDC42EP3, AMIGO2, EEF1E1, KRT23, REV1, GALNT3, IDH3B,
H2AC8, PRG2, NME4, SNRPB2, RARRES1, PANK2, KYAT3, ERGIC3, RAB32, CEACAM8, RPS27L, GRIA2, NIBAN1, PLCB1, NEDD9, GPNMB, SH3YL1, NFATC3, PTS, CDS2, MLPH, ITPA, NNMT, COXFA4, DDAH1,
MCUR1, MGAM, TSPOAP1, ZWINT, DEPTOR, ZNF443, TMEM50B, TASP1, PAGE4, SFTPA2, SLC30A1, TMEM131, TGM2, ENC1, TIMP1, CAMP, PFDN5, MRPL40, NSFL1C, HCRT, ARID4A, MICAL2, DPM1, PRKACB, SERPINE2,
BDH2, TPRKB, LGR5, SPRY2, CD63, SLC4A4, GSS, ATIC, P4HA1, UNC50, COMT, NDUFB2, BCHE, EPCAM, MCM6, MELK, UFD1, TRAPPC4, HP, NR4A2, CLU, RAB29, COLGALT2, THYN1, SEC61G,
CXCL12, MCUB, MNDA, PEX11A, DHCR24, LY6G6D, YME1L1, ADH5, PSMA6, GINS1, SFTPC, NTRK2, PXDC1, TPSAB1, TSPAN13, MT1M, UTP14A, BLTP2, FGFR2, GPM6A, AKR7A2, CYB5A, GALNT11, HOMER2, TGIF1,
RRM2, WWOX, H2AX, PAX5, GREM1, VOPP1, PRTN3, TSPAN4, CHMP4A, PON2, ITGB3BP, GGH, SLC38A2, TESC, PREPL, TNFAIP8, TMEM87A, FAHD2A, SOCS2, NOP56, EPHA3, HGF, SNX3, SLC15A2, FOLR1,
NPRL2, CPB1, BUD31, LIMCH1, S100P, ABCA3, CHI3L2, ZNHIT3, GBE1, PTGDS, CITED2, SOSTDC1, RNASE3, BPI, ATP6V0E2, CNPY3, WT1, HBD, SESN1, VPS16, TCEAL1, MOB4, ZNF239, HS3ST3A1, DYNLRB1,
CSF3R, PSMD14, DKK3, DARS1, EMID1, INHBA, PARP2, XCL1, S100A12, FGF2, KRTAP1-1, MAGEA3, LAMTOR3, SATB2, ESR1, OLFML3, FAM107A, OVGP1, FBXO21, MCM5, HDC, NUP58, FBN2, MMP8, SULF1

Decreased expression (249):
EEF1A2, RTN2, KRT14, NID1, CD93, MTUS1, ITGA6, XPO7, OLFML2A, MAL, SPINK1, SIRT3, PBX3, KLK10, JCHAIN, PDGFD, TPD52, PEG10, CHST15, LGALS3BP, AKR1B10, PI3, TNNT1, H1-10, F2RL1,
LAMB1, FGFBP1, RARRES2, SERPINB5, ETFB, RGS5, GAL, H1-0, DEPP1, ID3, OXA1L, KLK11, NID2, CDA, KLHL41, TMEM255A, CPE, VWF, PTPRK, ACTA1, FABP5, PPL, SPINK2, SPRR1B, ACTB,
TIMP3, ADM, CLPX, KLK13, GARS1, IGF2BP3, RHCG, EMP1, COL4A2, CRCT1, DUOX2, ANGPT2, F12, TUBB2B, CKM, MYOT, HOXB6, GPC3, TXNIP, NEFM, VCL, SMCO4, PTP4A3, UPP1, VNN1,
PACSIN2, TUBB2A, SGCE, NPTX2, KLK12, SPRR3, TTN, PLK1, ZNF185, ELK3, ECM1, CLTB, BSG, IL1RN, PRPH, CSNK1A1, PLS3, SERPINB9, GIMAP4, SNX10, SH3TC1, COL6A2, TNFRSF1A, CRK, MIA,
PIM1, TNNI1, PPBP, INHBB, LPIN1, COL15A1, TNNC2, PXDN, KLF4, RTN4, SLC2A5, CEACAM7, SPRR1A, MYL11, ATP6V1A, YBX3, FCGBP, PLVAP, MGLL, PPP1CC, IL18, GRB14, ADAM10, EMP2, C2CD5,
CARD10, MYBPC1, USP13, SERPINB2, FLT1, MYL1, DAPK1, CAV1, TMPRSS11E, BCL3, GCG, TNNC1, MAFB, RBM47, TGM1, TMEM38B, PLA2G2A, ANGPTL2, CRNN, SDC1, LGALS4, GPX3, SPATA20, MPZ, CD14,
TNNI2, APOB, GOLM1, ADGRE1, ZMIZ1, LAMA4, PCMTD2, ITPKB, SNRK, CMAS, IVL, LITAF, MALL, SELL, NEAT1, CCNB1, MYL2, CDH1, PRSS3, FOXN3, GNA11, PGGHG, KRT1, MZB1, APOBEC3A,
YWHAZ, JAG2, UBE2G1, TNFRSF21, AKAP8L, HOXB2, CRYBG1, SLC6A15, TSPAN7, SPRR2B, FKBP5, DSG3, ENO3, TADA2A, REG3A, ADIPOR2, ETS2, CLMN, PHLDA1, SST, EPB41L3, CS, GABRP, TIE1, KRT6A,
TGFB1, STMN2, CALCA, PRR5, CLCA4, KRT17, RAB11FIP1, KLF10, LPP, KRT13, TGM3, BCKDK, INSR, ABCA6, GAS1, MEF2C, TAOK3, POLR3G, PLXNB2, CRABP2, SRSF5, EMC2, HDGFL3, OAZ2, KYNU,
ACTN4, TYMP, NDFIP1, PTK2, MSX1, UBE2S, PRPF31, GCNT3, ALDH1A1, S100A2, P2RY14, SUN1, ZKSCAN1, DCHS1, PLXDC1, WASL, ARHGEF10L, APOA2, UGT2B17, CEACAM5, PALMD, EHBP1, DSC2, SPINK5

Gene set: MTHFR
methylenetetrahydrofolate reductase (NAD(P)H). The protein encoded by this gene catalyzes the conversion of 5,10-methylenetetrahydrofolate to 5-methyltetrahydrofolate, a co-substrate for homocysteine remethylation to methionine. Genetic variation in this gene influences susceptibility to occlusive vascular disease, neural tube defects, colon cancer and acute leukemia, and mutations in this gene are associated with methylenetetrahydrofolate reductase deficiency.[provided by RefSeq, Oct 2009] (NCBI Entrez Gene Database, 4524)
Link: https://ncbi.nlm.nih.gov/gene/4524
